Organism: Homo sapiens
Source: Enrichr library LINCS L1000 Chem Pert
Set type: genes differentially expressed after treatment with a drug or compound
Resource: https://clue.io/

Up-regulated or higher (101):
CD163, ADI1, SNX3, COBL, QPRT, CDK19, BAZ2B, FGB, ZNF292, CXCL5, SELENOP, SLC5A3, PAEP, MAGEA6, GAS1, TSPAN13, YPEL5, GPM6B, DEFB1, CTSH, CCNA1, RCN1, IDO1, JMJD6, KLK11,
PSMF1, RAB17, SERPINA3, ADAM10, DSG2, S100A8, KLK3, ADGRG6, SPR, CCNB2, CST3, CCND2, FXR1, CRYZ, HSPD1, PLEKHB1, FCGR3B, DNAJB1, VPS28, KCNH2, FTH1, RPL31, HSPA1A, SLC39A8, SULT1A1,
HACD3, GZMB, PIK3R3, AURKA, TRPS1, WFS1, PRDX2, ATP2B4, PSMD10, ABCC4, ERBB4, ORM1, PCBD1, NUSAP1, DENND1B, VNN1, CEBPD, HSPA6, PON2, IL1R2, MAOB, HP, SLC2A3, CKS2, DLGAP5,
ST13, SOD2, HSPH1, ODC1, EMX2, YKT6, HAL, H2BC8, CCNG2, MAOA, CD14, EGFL6, CXCR4, MAGEA3, NEDD4L, BBX, NXN, ADRB2, DIAPH2, C4BPA, BAG3, P4HA1, BCHE, SERPINF1, MSMO1,
USP3

Down-regulated or lower (122):
HNRNPAB, DUOX2, MCL1, STX1A, SOAT1, SNAI2, PRSS3, LHFPL6, CEP15, UPP1, VEGFC, ID2, DKK1, PHYH, INHBA, SYNJ2, MYC, MTHFD1, CCND1, CDH2, NEFM, FAM216A, AREG, LIMCH1, CD24,
REG3A, DLC1, MMP19, KRT6B, SOX9, CA2, TNFRSF12A, KLF4, CXCL12, JUN, AXL, SERPINB5, CCNE2, SPHK1, SPRY2, DUSP6, CCL2, ID4, SLC25A13, ACTA2, IFRD2, PHLDA2, MAFF, PLAUR, IER3,
PTX3, RNH1, KLF6, SCG5, WNT5A, RGS4, GUSB, ASPH, KCNN4, CD36, PTN, MYO10, BDNF, ALDH1A3, MET, HES1, PYROXD1, CD44, ETV1, TNC, ASNS, PHLDA1, PNP, GREM1, FOSL1,
COL9A3, FXYD5, CCN1, HBEGF, PLAU, TM4SF1, KRT7, NEFL, FHL2, GNAS, PDGFRA, SRPX, SRPX2, ENG, THBS1, POLD4, BGN, SERPINE2, F3, REG1A, RFTN1, BST2, EMP1, TAGLN, SMAD7,
NTS, EPHA2, MTHFD2, TIPARP, PDGFD, HLA-DQA1, TFPI2, ID1, BCAT1, INA, CYP1B1, SPRY4, S100P, SERPINB2, CHGB, DLX2, SERPINE1, NRP1, EPS8, FABP5, CCDC85B, ID3

Gene set: LJP006 HS578T 24H-geldanamycin-3.33
